Organism: Homo sapiens
Source: Harmonizome dataset LINCS L1000 CMAP CRISPR Knockout Consensus Signatures
Set type: gene perturbation
Association: gene-gene associations by differential expression of gene A following perturbation of gene B
Measurement: gene expression by L1000 assay

Increased expression (250):
TIMM22, SPRED2, PRKAR2B, RPS4Y1, AP1S2, SRC, CHAC1, MEIS2, RPL10, RRAGA, BEX3, ARID4A, MPPED2, FGFR1, BCHE, SLC5A6, VEGFA, PMEL, EMX2, ELOVL5, CDH2, DLK1, TRIB2, ATP2B4, FASN,
SLC4A4, ALDH1A2, ITGA4, APOA2, DCXR, TMEM45A, LOX, BCAT1, DENND2B, PHACTR1, TMSB15A, PAN2, GREB1, SERPINB2, CNN1, IDO1, SPRY2, KCNN2, OXA1L, SERPINF1, DCT, PDIA5, GBE1, CTSZ, CNN3,
HP, PPP1R1A, SPON2, NUSAP1, RXYLT1, TNC, PPP3CB, NSG1, SV2A, BEX1, ADISSP, FHOD3, ADGRL2, DUSP2, GPR183, STAT5B, PENK, PLOD2, BPHL, NPR3, TYR, LST1, DSC1, HOMER2, CDC42BPB,
PCK1, HLTF, AGTR1, ZIC1, NES, SLC25A14, EPAS1, WT1, ACTG2, GSTM3, NREP, MCM5, CYB5A, C1QBP, CCKBR, SPRY4, PEG3, HNRNPH1, AK4, IQGAP2, TYRP1, SMTN, KRT2, STC1, SPART,
VPS45, COL18A1, FBN2, SRM, GSTA4, AHSG, NPY, GPR88, CLGN, LDOC1, ALB, NNAT, SRSF6, THBS4, P4HA1, HPGD, FBXO11, NLGN1, CD81, CD1E, DNMT3B, POLR2D, PXDN, ENTPD6, PLP1,
CAMK1, APOB, DZIP1, PLEKHO1, NVL, TMOD1, MAT2A, BDKRB1, AP2S1, LGR4, PDZRN3, GGA1, EPHX3, HSPB6, NETO2, NFE2, POLE2, HAL, SLC47A1, CS, CTSG, APOC2, PGAM1, AFP, EREG,
ACP3, ACTN2, PTGER3, ARHGAP32, SRSF1, FXYD6, BCS1L, NANOG, WWTR1, H2AX, GFOD3P, TM7SF2, LYN, CHD1L, C1QTNF3, ITM2A, SLC4A3, G3BP1, LORICRIN, CBS, FAM234B, METTL17, SHOX2, TTLL1, KRT1,
OPHN1, ENO2, GYPC, GSE1, BOP1, REG3A, PIMREG, SERPINB6, TUBB2A, PTN, RAB38, GJA1, DIRAS3, FGL2, ADH5, SRSF3, LCE2B, RTN2, DNAJC22, DDR2, IRX5, ASRGL1, NR4A2, OAZ1, MTA1,
PRKD1, NUP107, RGS4, INSM1, GAMT, KLHDC3, ST3GAL6, LAPTM4B, RANBP1, DNMT3A, PEG10, OLFML3, MEIS1, LTA4H, BANF1, GNMT, DPYD, CCNL2, SDR39U1, ARG1, RPS5, RNPS1, CCT2, MATN2, BCL11A,
RERE, TBC1D16, RLN1, ECI2, LCP1, TAF10, GADD45G, TUSC3, GPC3, ALG8, NAT10, SGCD, TARDBP, DET1, SIRT3, NR5A1, XRCC6, ITGB2, COL1A2, LSM5, FRS2, TRIM28, ALX1, STXBP6, REC8

Decreased expression (249):
S100P, BMP4, TACSTD2, MAGEA3, SERPINB5, GPRC5A, IFI27, KRT19, KRT7, POU2AF1, ADIRF, FABP4, LY75, SLC39A8, TPD52, MT1E, FXYD3, BTG2, MT1X, BGN, MT1H, KRT17, ID1, SLPI, CEACAM5,
MT1F, JCHAIN, LTF, TSPAN8, SLC31A2, CXCL14, PIK3C2B, VAMP8, NTRK2, IL6, MSMB, GPX2, TCN1, ISG20, MSLN, HMGCS2, PIP5K1B, ITGB4, TGFA, KLF5, KRT20, TRIM29, FEZ1, TIMP1, HSPA1A,
FUCA1, MET, MT1G, NEBL, MT1HL1, PELI1, PERP, SORL1, SYT1, ANXA1, WIPI1, SOX9, HTATIP2, SAT1, KRT18, TSPAN1, DOCK9, CYP1B1, TMEM243, SERPINA1, AHR, TJP2, DSG3, MYO1D, NFATC3,
SLC24A3, TNFSF10, TRIM22, ALCAM, LAMC2, SGK1, BMP2, S100A11, ZBED2, MAGEA12, NT5E, MAF, BCAS1, TPD52L1, TMEM176B, IRF6, NDE1, MAP7, TM9SF3, ARHGEF3, JAG1, EFNA1, TXNIP, NNMT, CDKN1A,
DKK1, COL11A1, GNAS, TMBIM1, CLIC5, ANOS1, RETREG1, HBB, INHBA, SLC30A1, PIM2, KIAA0040, HS2ST1, SPINT2, PIK3IP1, TPPP3, MFAP5, RAPGEF5, SPOCK1, AGR2, MAGEA1, TNFRSF17, SPOCK2, AQP1, BTG1,
ENTPD1, MT2A, SECISBP2L, CCL18, GPNMB, PPP3CA, CCN2, C3, MGP, S100A8, LAMB3, CD70, KRT14, GALNT3, CDCP1, FN1, KAZN, CARMIL1, SOCS1, TAP1, HECA, CEACAM7, CD9, CLDN3, IL32,
NELL2, CLU, AKR1C3, MAGEA4, HSD17B2, BMP6, ITGA6, SH3YL1, ADGRG6, ITIH5, SH3GLB1, DTX4, LUM, FRZB, SEC14L1, OSBPL10, CHST2, TOB1, CEACAM6, RAB29, BLNK, MICAL2, AQP3, QPCT, ITM2C,
LIPG, RRAGC, H2AC6, IL1R2, SDC4, LIMCH1, COBL, NPL, S100A14, WDTC1, KLK10, PIP4K2C, SLC26A2, PARP12, PLEK2, SEL1L3, ELF5, SCNN1A, CD44, TLR4, NMRK1, MMP7, CYTIP, ALDH1A1, KRT15,
CST1, DENND1B, ACP5, KLRB1, TCIM, ZNF91, BCAR3, PHACTR2, DNAJC6, ZMAT3, OPTN, EZR, HOMER3, GJB3, SAP30, ANXA2, UGT8, SP100, CCP110, CXCL1, KLHL24, TRPS1, GREM1, ZNF185, TRAPPC3,
ANXA3, CHI3L2, CHST15, DSG2, AKR1C1, SAMD9, BASP1, TMEM176A, SEL1L, ANXA2P2, AFF1, VAMP1, KRT5, RBM34, PFDN2, FXYD5, HSPA2, MXRA5, ADCY9, HMOX1, NANS, EPHA2, TFF1, SORBS2

Gene set: GNAO1
guanine nucleotide binding protein (G protein), alpha activating activity polypeptide O.  (NCBI Entrez Gene Database, 2775)
Link: https://ncbi.nlm.nih.gov/gene/2775
